Organism: Homo sapiens
Source: Enrichr library LINCS L1000 Chem Pert
Set type: genes differentially expressed after treatment with a drug or compound
Resource: https://clue.io/

Up-regulated or higher (6):
PTK2B, MELK, C5, NOTCH1, DKFZP434A062, SLC27A3

Down-regulated or lower (2):
H4C4, HLA-DMA

Set: CPC006 A375 6H-thioridazine hydrochloride-10.0
